LJP005 PC3 24H-erlotinib-10
Homo sapiens, Enrichr library LINCS L1000 Chem Pert

Set type: genes differentially expressed after treatment with a drug or compound
Resource: https://clue.io/

Up-regulated or higher (37):
C1orf54, AKR7A2, CRIP1, PHGDH, CHAC1, PCK2, SPOCK1, SATB1, GPNMB, MTUS1, FOXO1, CXCL3, EIF4EBP1, GARS1, MFAP5, DDIT4, TBX3, NUPR1, DYRK3, RARRES1, GPX2, ATF4, CEBPG, MLLT11, CXCL2,
BEX4, PFN2, AKR1B10, MGP, SULF1, SLC7A11, GDF15, ASNS, DDC, ARMCX1, HPGD, PLCXD1

Down-regulated or lower (24):
- CA2 (carbonic anhydrase 2)
- CDC14B (cell division cycle 14B)
- CYP1B1 (cytochrome P450 family 1 subfamily B member 1)
- FAS (Fas cell surface death receptor)
- FCN1 (ficolin 1)
- FGFR3 (fibroblast growth factor receptor 3)
- GATM (glycine amidinotransferase)
- GOLM1 (golgi membrane protein 1)
- LAPTM4B (lysosomal protein transmembrane 4 beta)
- LEF1 (lymphoid enhancer binding factor 1)
- NOTCH2 (notch receptor 2)
- PDGFC (platelet derived growth factor C)
- PDZK1 (PDZ domain containing 1)
- POLG2 (DNA polymerase gamma 2, accessory subunit)
- RAB31 (RAB31, member RAS oncogene family)
- RASGRP1 (RAS guanyl releasing protein 1)
- SERPINE2 (serpin family E member 2)
- SNX10 (sorting nexin 10)
- SOX9 (SRY-box transcription factor 9)
- SPON1 (spondin 1)
- TFPI (tissue factor pathway inhibitor)
- TGFBI (transforming growth factor beta induced)
- TRAF3IP3 (TRAF3 interacting protein 3)
- VCAN (versican)
